Nimesulide_CHP-212
Homo sapiens, Harmonizome dataset Tahoe Therapeutics Tahoe 100M Perturbation Atlas

Nimesulide perturbation in CHP-212 cell line (Tahoe Therapeutics)

Set type: drug perturbation
Association: gene-drug perturbation associations by differential expression of gene following drug perturbation
Measurement: gene expression by RNA-seq

Increased expression (100):
- DDX1 (DEAD-box helicase 1)
- GAPDH (glyceraldehyde-3-phosphate dehydrogenase)
- FMN1 (formin 1)
- HELZ (helicase with zinc finger)
- FAM13A (family with sequence similarity 13 member A)
- PRKCA (protein kinase C alpha)
- GULP1 (GULP PTB domain containing engulfment adaptor 1)
- COL1A1 (collagen type I alpha 1 chain)
- RBPJ (recombination signal binding protein for immunoglobulin kappa J region)
- HSP90AB1 (heat shock protein 90 alpha family class B member 1)
- PDIA3 (protein disulfide isomerase family A member 3)
- FNBP1 (formin binding protein 1)
- P4HA1 (prolyl 4-hydroxylase subunit alpha 1)
- FNDC3B (fibronectin type III domain containing 3B)
- SOS1 (SOS Ras/Rac guanine nucleotide exchange factor 1)
- NAMPT (nicotinamide phosphoribosyltransferase)
- NPEPPS (aminopeptidase puromycin sensitive)
- MEF2A (myocyte enhancer factor 2A)
- REV3L (REV3 like, DNA directed polymerase zeta catalytic subunit)
- HSPD1 (heat shock protein family D (Hsp60) member 1)
- P4HB (prolyl 4-hydroxylase subunit beta)
- CDC27 (cell division cycle 27)
- PRRC2C (proline rich coiled-coil 2C)
- LSAMP (limbic system associated membrane protein)
- ASH1L (ASH1 like histone lysine methyltransferase)
- ITPRID2 (ITPR interacting domain containing 2)
- SEPTIN9 (septin 9)
- CCNY (cyclin Y)
- LIMCH1 (LIM and calponin homology domains 1)
- PUM2 (pumilio RNA binding family member 2)
- AKT3 (AKT serine/threonine kinase 3)
- TOP2A (DNA topoisomerase II alpha)
- ARID4B (AT-rich interaction domain 4B)
- RBMS3 (RNA binding motif single stranded interacting protein 3)
- PTMA (prothymosin alpha)
- KDM2A (lysine demethylase 2A)
- HSP90AA1 (heat shock protein 90 alpha family class A member 1)
- COL3A1 (collagen type III alpha 1 chain)
- RPL19 (ribosomal protein L19)
- ATRX (ATRX chromatin remodeler)
- PLCB4 (phospholipase C beta 4)
- XPO1 (exportin 1)
- SET (SET nuclear proto-oncogene)
- ENAH (ENAH actin regulator)
- AKAP13 (A-kinase anchoring protein 13)
- MAP4 (microtubule associated protein 4)
- PCM1 (pericentriolar material 1)
- MAP1B (microtubule associated protein 1B)
- GBE1 (1,4-alpha-glucan branching enzyme 1)
- PNISR (PNN interacting serine and arginine rich protein)
- VMP1 (vacuole membrane protein 1)
- RPL7 (ribosomal protein L7)
- CENPF (centromere protein F)
- SMURF2 (SMAD specific E3 ubiquitin protein ligase 2)
- EEF1A1 (eukaryotic translation elongation factor 1 alpha 1)
- DSCAM (DS cell adhesion molecule)
- TNKS (tankyrase)
- ASPM (assembly factor for spindle microtubules)
- RPL17-C18orf32 (RPL17-C18orf32 readthrough)
- NIPBL (NIPBL cohesin loading factor)
- ZMYM2 (zinc finger MYM-type containing 2)
- MBD5 (methyl-CpG binding domain protein 5)
- PLAT (plasminogen activator, tissue type)
- LMAN1 (lectin, mannose binding 1)
- TET2 (tet methylcytosine dioxygenase 2)
- KIRREL1 (kirre like nephrin family adhesion molecule 1)
- NUCKS1 (nuclear casein kinase and cyclin dependent kinase substrate 1)
- BBX (BBX high mobility group box domain containing)
- MEIS2 (Meis homeobox 2)
- TAF1D (TATA-box binding protein associated factor, RNA polymerase I subunit D)
- PTK2 (protein tyrosine kinase 2)
- CTNNA1 (catenin alpha 1)
- DHX9 (DExH-box helicase 9)
- NUP58 (nucleoporin 58)
- DNAJC5 (DnaJ heat shock protein family (Hsp40) member C5)
- ADARB1 (adenosine deaminase RNA specific B1)
- FRMD4A (FERM domain containing 4A)
- FBXL20 (F-box and leucine rich repeat protein 20)
- ROBO2 (roundabout guidance receptor 2)
- GOLGA4 (golgin A4)
- EIF1 (eukaryotic translation initiation factor 1)
- FXR1 (FMR1 autosomal homolog 1)
- COL4A2 (collagen type IV alpha 2 chain)
- DTNA (dystrobrevin alpha)
- PFKFB4 (6-phosphofructo-2-kinase/fructose-2,6-biphosphatase 4)
- RPS2 (ribosomal protein S2)
- KMT2E (lysine methyltransferase 2E (inactive))
- TARS1 (threonyl-tRNA synthetase 1)
- BAZ2B (bromodomain adjacent to zinc finger domain 2B)
- PABPC1 (poly(A) binding protein cytoplasmic 1)
- PPIA (peptidylprolyl isomerase A)
- GPC5 (glypican 5)
- LPIN1 (lipin 1)
- GARS1 (glycyl-tRNA synthetase 1)
- ERO1A (endoplasmic reticulum oxidoreductase 1 alpha)
- RNF145 (ring finger protein 145)
- ADGRG6 (adhesion G protein-coupled receptor G6)
- TRIB2 (tribbles pseudokinase 2)
- SEC63 (SEC63 protein translocation regulator)
- IGF2BP2 (insulin like growth factor 2 mRNA binding protein 2)

Decreased expression (100):
ACTG1, NRG1, RPL11, EFNA5, LOC112694756, CACNA2D1, PDE10A, NPAS2, SERPINE1, IMMP2L, RPS24, IGF2, CEMIP, RPS8, PLEKHA5, IER3, CTNND1, DHRSX, COL4A5, DNAJA1, DLC1, RIGI, IGF1R, HLA-B, LOC102724023,
KLHL13, GCC2, TM4SF1, NCOA2, TBC1D22A, LRFN5, EEF1D, MACF1, PPP1R13B, TMEM263, TMF1, CD55, SLC38A2, TMSB10, S100A6, RPL13A, DOCK5, CAVIN1, KIAA1217, PARP4, THSD4, DIAPH2, MAP2K4, SENP5, ETV6,
SENP6, RPS16, PDLIM5, RPL35A, LAMB3, RPS25, MYO1D, BTN3A3, ZNFX1, S100A10, MCU, TPT1, GADD45A, MT2A, PTPRK, GPC6, VCL, AMOTL1, ODR4, TIMP2, PARD3, FHL2, ACTN4, MAP4K4, TBCA,
LAMC2, UBE2O, SH3KBP1, KHDRBS1, VPS45, ARID5B, RPL34, ENO2, UBL5, ZBTB35, NREP, ENO1, CTBP2, HMGB1, COL5A1, COL4A6, CEBPZ, COX4I1, COX19, LAMB1, LDHA, CLIP2, SRPK2, UCHL5, RPS29
